Organism: Homo sapiens
Source: CM4AI KOLF21J CRISPRi Gene Perturbation Atlas, Harmonizome

Up-regulated genes (201):
NAPSA RAMP2 TFF2 GLOD5 PLEKHG7 NHERF4 TXNRD3 RHAG FOSL1 DRC7 ABCG5 PROX2 ALPK2 ANO6 H2BC1 GNGT2 MRGPRX3 MYOZ2 H3C13 KLHL32 IL1R2 OR3A1 TMPRSS4 HSPB9 SNAI3
PCSK7 NR5A1 LCN12 EN1 DRD5 UTS2 MCM3AP THEM5 PDC FZR1 DUSP3 PGBDF PDZD9 NCF1 CFAP45 CHN1 HCN3 PPP6R2 CHRND FETUB SPMIP7 TMEM121 AQP1 SPG11 ASCL5
ZFYVE9 MYBPC3 CLEC20A PNLIPRP2 HHATL GBP6 CYSLTR1 GZMA AVPR2 CSAG3 ZNF620 EPHB3 ZCCHC8 SIAH1 SLC4A1 HTRA4 PTP4A1 ITGBL1 MS4A4E ZBED6 CXXC1 CCDC185 ADH1B SLC9A3 PNPLA7
LRRC43 SCGB3A1 HUS1B GNAT3 WNT9A SH3TC2 TTC16 CSF1R PTGER3 PHF24 SYPL1 GJA3 MAB21L2 OLIG2 TRPM2 HBA2 UBQLNL THRSP RSPH10B NPY5R MIP PDK4 RFX6 CPA4 MASTL
SH2D3A CIMAP1C KCNA5 CRTAM TSPAN8 MOV10L1 SLC22A16 SHOX2 HSF4 F2 ANXA10 ZNF556 HLX ACY3 GBP3 C13orf46 IRGC TCN1 ABCC10 SNAPC4 LOXL1 FCER1G DMRTB1 DSPP SNRPC
TSPAN1 FAM90A11 SLC12A3 TBX21 BRAP MYF6 TNRC6A KRT40 AQP8 TMPRSS6 CHI3L2 IL12RB1 GOLGA6D NKX2-6 STXBP3 KRT19 UGT2B17 GADL1 CX3CR1 ARHGEF3 ETFDH ESAM AGXT2 DRD2 METTL21C
CFAP107 TPPP SIX6 LIPK LTB4R2 RAD52 OR2A1 PLXNB3 C2orf66 RNASE6 OR2J2 NOL10 ATP2B3 SRARP HTD2 SPATA31A6 MS4A6E HHEX ESM1 DRD4 LRTM3 GP2 PCDHGA9 RNF24 LGI1
SMIM31 TMEM72 GIPC3 EOMES NXPE1 DDC EHF CSNK1A1L DLK1 PRB4 NR1H4 PTH FUT5 TMOD1 FSCN2 PSG8 RBP4 PKDREJ OTP ZNF705D SSH3 FGD2 DAPP1 TRPM5 ACTL10
GNRHR

Silenced gene: TXLNA
